# BRD-K06569345_HG-5-88-01_HEPG2_24_h_0.04_um

Organism: Homo sapiens
Source: Harmonizome dataset LINCS L1000 CMAP Signatures of Differentially Expressed Genes for Small Molecules
Set type: small molecule perturbation
Association: gene-small molecule associations by differential expression of gene following small molecule perturbation
Measurement: gene expression by L1000 assay

Increased expression (94):
- 1060P11.3
- ADAMDEC1 (ADAM like decysin 1)
- ADAMTS1 (ADAM metallopeptidase with thrombospondin type 1 motif 1)
- ADAMTS5 (ADAM metallopeptidase with thrombospondin type 1 motif 5)
- ADGRE5 (adhesion G protein-coupled receptor E5)
- ADIRF (adipogenesis regulatory factor)
- AKAP7 (A-kinase anchoring protein 7)
- ALOX5 (arachidonate 5-lipoxygenase)
- ARHGAP6 (Rho GTPase activating protein 6)
- ASAP2 (ArfGAP with SH3 domain, ankyrin repeat and PH domain 2)
- BTG1 (BTG anti-proliferation factor 1)
- C2CD2 (C2 calcium dependent domain containing 2)
- CFP (complement factor properdin)
- CLU (clusterin)
- CSGALNACT1 (chondroitin sulfate N-acetylgalactosaminyltransferase 1)
- CST3 (cystatin C)
- CYBB (cytochrome b-245 beta chain)
- CYP1B1 (cytochrome P450 family 1 subfamily B member 1)
- DDX17 (DEAD-box helicase 17)
- DYNLT3 (dynein light chain Tctex-type 3)
- EML3 (EMAP like 3)
- FCER1G (Fc epsilon receptor Ig)
- FCGR1BP (Fc gamma receptor Ib, pseudogene)
- FGF13 (fibroblast growth factor 13)
- FOXG1 (forkhead box G1)
- FRY (FRY microtubule binding protein)
- GABRP (gamma-aminobutyric acid type A receptor subunit pi)
- GATA2 (GATA binding protein 2)
- GATA3 (GATA binding protein 3)
- GBP2 (guanylate binding protein 2)
- GNLY (granulysin)
- GRIA2 (glutamate ionotropic receptor AMPA type subunit 2)
- GULP1 (GULP PTB domain containing engulfment adaptor 1)
- GZMA (granzyme A)
- HBB (hemoglobin subunit beta)
- HSPB8 (heat shock protein family B (small) member 8)
- ID4 (inhibitor of DNA binding 4)
- IGFBP2 (insulin like growth factor binding protein 2)
- IGFBP7 (insulin like growth factor binding protein 7)
- IL17RB (interleukin 17 receptor B)
- KCNMA1 (potassium calcium-activated channel subfamily M alpha 1)
- KCTD12 (potassium channel tetramerization domain containing 12)
- KLF2 (KLF transcription factor 2)
- KLF4 (KLF transcription factor 4)
- KLF9 (KLF transcription factor 9)
- KLRK1 (killer cell lectin like receptor K1)
- KRT19 (keratin 19)
- LDHB (lactate dehydrogenase B)
- LIMCH1 (LIM and calponin homology domains 1)
- LIMS1 (LIM zinc finger domain containing 1)
- LOC100505650
- MAP3K7CL (MAP3K7 C-terminal like)
- MAP7 (microtubule associated protein 7)
- MIR9-1HG (MIR9-1 host gene)
- MKNK1 (MAPK interacting serine/threonine kinase 1)
- MUC16 (mucin 16, cell surface associated)
- MYCL (MYCL proto-oncogene, bHLH transcription factor)
- NR2F2 (nuclear receptor subfamily 2 group F member 2)
- NUPR1 (nuclear protein 1, transcriptional regulator)
- PELI2 (pellino E3 ubiquitin protein ligase family member 2)
- PIK3IP1 (phosphoinositide-3-kinase interacting protein 1)
- PLPP1 (phospholipid phosphatase 1)
- PNMA8A (PNMA family member 8A)
- POSTN (periostin)
- PRF1 (perforin 1)
- PRKACB (protein kinase cAMP-activated catalytic subunit beta)
- PTN (pleiotrophin)
- QPCT (glutaminyl-peptide cyclotransferase)
- RASGRP1 (RAS guanyl releasing protein 1)
- REG1A (regenerating family member 1 alpha)
- REG3A (regenerating family member 3 alpha)
- RELB (RELB proto-oncogene, NF-kB subunit)
- RFX5 (regulatory factor X5)
- RGS5 (regulator of G protein signaling 5)
- S100A6 (S100 calcium binding protein A6)
- S100A8 (S100 calcium binding protein A8)
- S100P (S100 calcium binding protein P)
- SALL1 (spalt like transcription factor 1)
- SERPINA1 (serpin family A member 1)
- SIDT2 (SID1 transmembrane family member 2)
- SLC11A2 (solute carrier family 11 member 2)
- SLC24A3 (solute carrier family 24 member 3)
- SORBS2 (sorbin and SH3 domain containing 2)
- SSBP2 (single stranded DNA binding protein 2)
- TBL1X (transducin beta like 1 X-linked)
- TIAM1 (TIAM Rac1 associated GEF 1)
- TLR4 (toll like receptor 4)
- TMOD1 (tropomodulin 1)
- TMPRSS3 (transmembrane serine protease 3)
- TMT1A (thiol methyltransferase 1A)
- TPD52L1 (TPD52 like 1)
- TRD (T cell receptor delta locus)
- TRIB2 (tribbles pseudokinase 2)
- ZNF365 (zinc finger protein 365)

Decreased expression (44):
- ABCC5 (ATP binding cassette subfamily C member 5)
- ACAA2 (acetyl-CoA acyltransferase 2)
- ADGRG2 (adhesion G protein-coupled receptor G2)
- AKR1B10 (aldo-keto reductase family 1 member B10)
- ANXA3 (annexin A3)
- ATP1B1 (ATPase Na+/K+ transporting subunit beta 1)
- CA2 (carbonic anhydrase 2)
- CADM1 (cell adhesion molecule 1)
- CALML3 (calmodulin like 3)
- CCND1 (cyclin D1)
- CD200 (CD200 molecule)
- CD24 (CD24 molecule)
- CD59 (CD59 molecule (CD59 blood group))
- CEP15 (centrosomal protein 15)
- CRABP2 (cellular retinoic acid binding protein 2)
- CXCL13 (C-X-C motif chemokine ligand 13)
- CXCL14 (C-X-C motif chemokine ligand 14)
- DUSP6 (dual specificity phosphatase 6)
- F2RL1 (F2R like trypsin receptor 1)
- FABP4 (fatty acid binding protein 4)
- FABP5 (fatty acid binding protein 5)
- H2BC5 (H2B clustered histone 5)
- HPGD (15-hydroxyprostaglandin dehydrogenase)
- IER3 (immediate early response 3)
- INHBB (inhibin subunit beta B)
- JADE2 (jade family PHD finger 2)
- JPT1 (Jupiter microtubule associated homolog 1)
- KRT14 (keratin 14)
- MAGED2 (MAGE family member D2)
- MALL (mal, T cell differentiation protein like)
- MT1F (metallothionein 1F)
- MYO1B (myosin IB)
- PHLDA1 (pleckstrin homology like domain family A member 1)
- PRDX4 (peroxiredoxin 4)
- SERPINE2 (serpin family E member 2)
- SGCB (sarcoglycan beta)
- SHB (SH2 domain containing adaptor protein B)
- SLPI (secretory leukocyte peptidase inhibitor)
- SOX10 (SRY-box transcription factor 10)
- STK10 (serine/threonine kinase 10)
- TAGLN (transgelin)
- TFAP2A (transcription factor AP-2 alpha)
- TLK2 (tousled like kinase 2)
- TSPAN3 (tetraspanin 3)
